Gemcitabine_NCI-H2122
Homo sapiens, Harmonizome dataset Tahoe Therapeutics Tahoe 100M Perturbation Atlas

Gemcitabine perturbation in NCI-H2122 cell line (Tahoe Therapeutics)

Set type: drug perturbation
Association: gene-drug perturbation associations by differential expression of gene following drug perturbation
Measurement: gene expression by RNA-seq

Increased expression (100):
- HSP90AA1 (heat shock protein 90 alpha family class A member 1)
- HSP90B1 (heat shock protein 90 beta family member 1)
- KYNU (kynureninase)
- EXT1 (exostosin glycosyltransferase 1)
- MMAB (metabolism of cobalamin associated B)
- MMP1 (matrix metallopeptidase 1)
- POTEF (POTE ankyrin domain family member F)
- TXNRD1 (thioredoxin reductase 1)
- EFNA5 (ephrin A5)
- CXCL8 (C-X-C motif chemokine ligand 8)
- HSPA8 (heat shock protein family A (Hsp70) member 8)
- SMG7 (SMG7 nonsense mediated mRNA decay factor)
- HSP90AB1 (heat shock protein 90 alpha family class B member 1)
- STC2 (stanniocalcin 2)
- HOOK2 (hook microtubule tethering protein 2)
- PPP1R15A (protein phosphatase 1 regulatory subunit 15A)
- IGFBP3 (insulin like growth factor binding protein 3)
- MYH9 (myosin heavy chain 9)
- DOCK5 (dedicator of cytokinesis 5)
- HNRNPA2B1 (heterogeneous nuclear ribonucleoprotein A2/B1)
- HIVEP2 (HIVEP zinc finger 2)
- GOLGA4 (golgin A4)
- GPBP1 (GC-rich promoter binding protein 1)
- LRBA (LPS responsive beige-like anchor protein)
- TJP1 (tight junction protein 1)
- SMURF1 (SMAD specific E3 ubiquitin protein ligase 1)
- UBC (ubiquitin C)
- RACK1 (receptor for activated C kinase 1)
- NFE2L2 (NFE2 like bZIP transcription factor 2)
- ACSL3 (acyl-CoA synthetase long chain family member 3)
- NALF1 (NALCN channel auxiliary factor 1)
- SMAD3 (SMAD family member 3)
- AGFG1 (ArfGAP with FG repeats 1)
- CLIC4 (CLIC family member 4)
- KRT17 (keratin 17)
- RPL37A (ribosomal protein L37a)
- NEDD4L (NEDD4 like E3 ubiquitin protein ligase)
- SLC38A2 (solute carrier family 38 member 2)
- RASA2 (RAS p21 protein activator 2)
- BRD4 (bromodomain containing 4)
- HECTD1 (HECT domain E3 ubiquitin protein ligase 1)
- SPATS2L (spermatogenesis associated serine rich 2 like)
- BRIP1 (BRCA1 interacting DNA helicase 1)
- COL6A3 (collagen type VI alpha 3 chain)
- HSPA9 (heat shock protein family A (Hsp70) member 9)
- KIF5B (kinesin family member 5B)
- YTHDC1 (YTH N6-methyladenosine RNA binding protein C1)
- NSD1 (nuclear receptor binding SET domain protein 1)
- ANKHD1 (ankyrin repeat and KH domain containing 1)
- MYO5B (myosin VB)
- RND3 (Rho family GTPase 3)
- CYP1B1 (cytochrome P450 family 1 subfamily B member 1)
- EZR (ezrin)
- RPS27A (ribosomal protein S27a)
- H1-0 (H1.0 linker histone)
- IQGAP1 (IQ motif containing GTPase activating protein 1)
- AGO3 (argonaute RISC catalytic component 3)
- PKM (pyruvate kinase M1/2)
- BHLHE40 (basic helix-loop-helix family member e40)
- PNISR (PNN interacting serine and arginine rich protein)
- CD55 (CD55 molecule (Cromer blood group))
- EIF4G2 (eukaryotic translation initiation factor 4 gamma 2)
- TCF7L2 (transcription factor 7 like 2)
- ARHGEF12 (Rho guanine nucleotide exchange factor 12)
- SLC6A6 (solute carrier family 6 member 6)
- TPM4 (tropomyosin 4)
- YWHAE (tyrosine 3-monooxygenase/tryptophan 5-monooxygenase activation protein epsilon)
- MYO1E (myosin IE)
- APLP2 (amyloid beta precursor like protein 2)
- ZSWIM6 (zinc finger SWIM-type containing 6)
- RHOA (ras homolog family member A)
- ACTN4 (actinin alpha 4)
- ABCG1 (ATP binding cassette subfamily G member 1)
- RPS12 (ribosomal protein S12)
- TTC3 (tetratricopeptide repeat domain 3)
- SMCHD1 (structural maintenance of chromosomes flexible hinge domain containing 1)
- KDM7A (lysine demethylase 7A)
- LAMC1 (laminin subunit gamma 1)
- IARS1 (isoleucyl-tRNA synthetase 1)
- TIPARP (TCDD inducible poly(ADP-ribose) polymerase)
- KDM3A (lysine demethylase 3A)
- FBXW7 (F-box and WD repeat domain containing 7)
- FTH1 (ferritin heavy chain 1)
- TLK1 (tousled like kinase 1)
- SPDYA (speedy/RINGO cell cycle regulator family member A)
- RCOR1 (REST corepressor 1)
- KLF5 (KLF transcription factor 5)
- DUSP10 (dual specificity phosphatase 10)
- MAP4K4 (mitogen-activated protein kinase kinase kinase kinase 4)
- VMP1 (vacuole membrane protein 1)
- CRIM1 (cysteine rich transmembrane BMP regulator 1)
- EXOC6B (exocyst complex component 6B)
- EIF1 (eukaryotic translation initiation factor 1)
- NPAS2 (neuronal PAS domain protein 2)
- RAD21 (RAD21 cohesin complex component)
- BOD1L1 (biorientation of chromosomes in cell division 1 like 1)
- VEGFA (vascular endothelial growth factor A)
- TM9SF3 (transmembrane 9 superfamily member 3)
- SON (SON DNA and RNA binding protein)
- CEACAM6 (CEA cell adhesion molecule 6)

Decreased expression (100):
ATP2C2, FN1, GPRC5A, GAPDH, BACE2, VIM, P4HA1, BTG1, PTMA, SAMD4A, SVIL, SLTM, NPEPPS, OGA, SYNE2, TM4SF1, JMJD1C, SLC7A2, SMYD3, YAP1, MAML2, EGFR, SLC38A1, TMSB10, FTL,
NAV2, ATOSA, ERBIN, MACC1, ITGA2, LIMCH1, MT2A, GNPDA1, PTPRK, AP3B1, MARCHF6, NDRG1, PAN3, ITCH, MGAT5, NAP1L1, TRPM7, IGF1R, ITGB1, NR3C1, CYTH1, ASH1L, RPL11, TBC1D5, UBA6,
THOC2, PRKCA, HMGA2, ERO1A, KRT19, MSI2, CPEB4, RPL35A, NCOA2, ARIH1, PTPRM, CALU, UBR5, RALGAPA2, ZFAND3, WSB1, RAD51B, WDR45B, UGCG, PTPN12, SLMAP, PPIG, SPAG9, USP3, PHF3,
SMURF2, MEF2A, CDC42BPA, SOD2, ZNF638, BPTF, HMGA1, FMN1, RPS21, MKLN1, ZBTB38, ANKRD12, GPATCH8, CLASP1, NUCKS1, PHF21A, NF1, DPYD, SOX4, MPRIP, ZBTB20, RPL23, FBXL20, LMO7, CELF1
